Gene set: aciclovir-5278
Species: Homo sapiens
Database: Harmonizome dataset CMAP Signatures of Differentially Expressed Genes for Small Molecules
Set type: small molecule perturbation
Association: gene-small molecule associations by differential expression of gene following small molecule perturbation
Measurement: gene expression by microarray

Increased expression (99):
- RUNX2 (RUNX family transcription factor 2)
- GABRA2 (gamma-aminobutyric acid type A receptor subunit alpha2)
- CLDN11 (claudin 11)
- LONRF3 (LON peptidase N-terminal domain and ring finger 3)
- EFR3B (EFR3 homolog B)
- CD1E (CD1e molecule)
- APOL3 (apolipoprotein L3)
- UBE3A (ubiquitin protein ligase E3A)
- ADH1B (alcohol dehydrogenase 1B (class I), beta polypeptide)
- MDM2 (MDM2 proto-oncogene)
- PPFIBP2 (PPFIB scaffold protein 2)
- PDZRN4 (PDZ domain containing ring finger 4)
- PAPPA2 (pappalysin 2)
- ZNF345 (zinc finger protein 345)
- ARVCF (ARVCF delta catenin family member)
- AAMDC (adipogenesis associated Mth938 domain containing)
- KIF26B (kinesin family member 26B)
- ATP2B4 (ATPase plasma membrane Ca2+ transporting 4)
- CEP112 (centrosomal protein 112)
- OR1E1 (olfactory receptor family 1 subfamily E member 1)
- PLTP (phospholipid transfer protein)
- ZNF137P (zinc finger protein 137, pseudogene)
- CTNS (cystinosin, lysosomal cystine transporter)
- TBX6 (T-box transcription factor 6)
- CORO2B (coronin 2B)
- RHBG (Rh family B glycoprotein)
- UBXN1 (UBX domain protein 1)
- NEDD4L (NEDD4 like E3 ubiquitin protein ligase)
- HECW1 (HECT, C2 and WW domain containing E3 ubiquitin protein ligase 1)
- ATOSB (atos homolog B)
- GFER (growth factor, augmenter of liver regeneration)
- ZNF862 (zinc finger protein 862)
- GPR176 (G protein-coupled receptor 176)
- EPS8L3 (EPS8 signaling adaptor L3)
- MR1 (major histocompatibility complex, class I-related)
- HPX (hemopexin)
- PICK1 (protein interacting with PRKCA 1)
- SPARCL1 (SPARC like 1)
- TACC1 (transforming acidic coiled-coil containing protein 1)
- PRM1 (protamine 1)
- CD52 (CD52 molecule)
- CLCA1 (chloride channel accessory 1)
- KCNAB1 (potassium voltage-gated channel subfamily A regulatory beta subunit 1)
- WNT10B (Wnt family member 10B)
- EPX (eosinophil peroxidase)
- ZNF37BP (zinc finger protein 37B, pseudogene)
- CD47 (CD47 molecule)
- UPF3A (UPF3A regulator of nonsense mediated mRNA decay)
- NF1 (neurofibromin 1)
- CD58 (CD58 molecule)
- R3HDM1 (R3H domain containing 1)
- ZNF3 (zinc finger protein 3)
- PER1 (period circadian regulator 1)
- CAV3 (caveolin 3)
- SIX3 (SIX homeobox 3)
- ZMIZ2 (zinc finger MIZ-type containing 2)
- ZNF446 (zinc finger protein 446)
- FXYD5 (FXYD domain containing ion transport regulator 5)
- GSTT4 (glutathione S-transferase theta 4)
- APOE (apolipoprotein E)
- PTPRCAP (protein tyrosine phosphatase receptor type C associated protein)
- SLC39A9 (solute carrier family 39 member 9)
- EVI5 (ecotropic viral integration site 5)
- CHRNA3 (cholinergic receptor nicotinic alpha 3 subunit)
- ARHGAP26 (Rho GTPase activating protein 26)
- KCTD17 (potassium channel tetramerization domain containing 17)
- RASGRP2 (RAS guanyl releasing protein 2)
- PAK4 (p21 (RAC1) activated kinase 4)
- C19orf73 (chromosome 19 open reading frame 73)
- LEPR (leptin receptor)
- PTAFR (platelet activating factor receptor)
- FCMR (Fc mu receptor)
- KRT17 (keratin 17)
- CD8A (CD8 subunit alpha)
- ITGA3 (integrin subunit alpha 3)
- PRY (PTPN13 like Y-linked)
- RPL3L (ribosomal protein L3 like)
- DMXL2 (Dmx like 2)
- DOCK3 (dedicator of cytokinesis 3)
- XPNPEP1 (X-prolyl aminopeptidase 1)
- HCN2 (hyperpolarization activated cyclic nucleotide gated potassium and sodium channel 2)
- EHBP1L1 (EH domain binding protein 1 like 1)
- MAU2 (MAU2 sister chromatid cohesion factor)
- IL23A (interleukin 23 subunit alpha)
- DYRK1B (dual specificity tyrosine phosphorylation regulated kinase 1B)
- STAT2 (signal transducer and activator of transcription 2)
- ST3GAL2 (ST3 beta-galactoside alpha-2,3-sialyltransferase 2)
- RGS10 (regulator of G protein signaling 10)
- GPR137 (G protein-coupled receptor 137)
- CDH10 (cadherin 10)
- PTPN1 (protein tyrosine phosphatase non-receptor type 1)
- CACNA1I (calcium voltage-gated channel subunit alpha1 I)
- KCNS1 (potassium voltage-gated channel modifier subfamily S member 1)
- CD3D (CD3 delta subunit of T-cell receptor complex)
- INPP4A (inositol polyphosphate-4-phosphatase type I A)
- RUNX1 (RUNX family transcription factor 1)
- TNFRSF13B (TNF receptor superfamily member 13B)
- TM4SF1 (transmembrane 4 L six family member 1)
- CSNK1G1 (casein kinase 1 gamma 1)

Decreased expression (98):
ABHD17B, ACTG2, ACTL8, AFF4, APBB3, ATP6V1G2, BRINP2, BTBD8, C1orf105, C1orf159, CAMK4, CDON, CDR2L, CES3, CGA, CHM, CHRM3, CLCN5, CLUHP3, COPZ2, CTAGE1, CYP17A1, DDX54, DMTN, DUSP13B,
ELOA2, FAM110B, FAM50B, FANCE, FBXW4P1, FFAR2, FGD1, FOSL1, GABRB2, GABRR2, GADD45G, GAS2, GNG13, GNL3LP1, GRB7, GSTP1, GUSBP3, H4C5, HDAC11, HERC5, HMOX1, HOXA4, HPN, IFI27, IFI6,
IL2, ITGA8, KRT15, LAMB3, LAMP3, LARP6, LTBP2, LZTS3, MACF1, MAST3, MATK, MTCP1, NACA2, NME5, NUDT18, ODAD2, OR12D2, OVOL1, PDE6B, PDE8B, PHEX, PITX2, PLAC1, PLEKHO2, PLXNA3,
POMT2, PSTPIP2, R3HCC1L, RALGPS2, RASSF8, RFPL1S, SERPINF1, SIGLEC15, SLN, SOAT2, SPAG4, TARP, TESK1, TK1, TNFRSF11A, TNFSF18, UNC93B1, USB1, VIPR1, WDR62, ZBTB44, ZIC3, ZNF639
